Organism: Homo sapiens
Source: Enrichr library Drug Perturbations from GEO 2014 (part 2 of 2)
Set type: genes differentially expressed after treatment with a drug or compound
Resource: http://www.ncbi.nlm.nih.gov/geo/

Up-regulated or higher, continued:
GINS3 ABHD17A LOC148413 MAK16 LSM5 PPA1 GTF3C6 RCN2 GPX8 BACE2 PRICKLE1 BG403162 CYB561D2 AW779917 RBM19 EHD1 SEC22B PNPLA8 PRIM2 RER1 TCEAL8 LRIG1 PSMA4 SRSF10 CMC2
CIRSR CCNQ RPS27A FASTKD2 HYLS1 XRCC6 MRPS15 GPHRA MYL12B MRPL22 OST4 MT-ND2 FRMD8 GALNT6 COASY NTPCR RANBP2 DAP3 SMARCA5 NXT2 MRPL24 TSN ERLIN1 C1S H1-2
TMEM109 HMMR TMCO4 MKI67 LOC100128822 BUB1 TBL3 CYRIB GPN3 HOXC4 MXD3 RPP40 METTL8 XRN2 LHFPL6 TRIL LOC100127983 ENPP1 EFEMP1 SAP30BP CEBPZ ALYREF GSTM5 YARS1 POLR2E
SLC25A24 MT1HL1 GREM1 EIF2B2 PSMC3IP ETV1 HNRNPUL1 LTBP1 MRPS11 NDUFS4 UBE2G2 RDH11 SEC23IP ZC3H14 WDR11 RRS1 THUMPD1 LHFPL2 RIN2 CCNYL1 NAT1 HSPE1 DDX1 PLEKHF2 SGCE
RTN4 PNMA8A RUNX1 CYB5A NBN MYH10 217364_X_AT VEGFC DNM1L SNX7 CKAP4 ABHD4 MTX1 KMT5A RHOBTB1 RPS24 HIRIP3 ARMC1 BRIP1 C3orf38 RBM17 H2AC6 APOLD1 MKX DDX5
ERP44 CD99 CAVIN1 CNBP SRP19 BACH1 ACSL4 COQ3 SPSB2 MRPL18 INTS7 PA2G4 ASXL1 NR3C1 GNAS CHAC2 PPT1 TIMM44 OSBPL6 NUCKS1 ANAPC13 TTI1 TBC1D8 TGFBRAP1 UBXN4
NDUFS6 CYCS ADH5 ATP5MF CHST15 AW009630 ITGB1BP2 CMC1 CABLES1 BHLHE40 G3BP1 CARD6 ATP5PF MASP1 MTMR1 SETDB2 MRPL55 MT1M MELK NSUN2 SMC3 229798_S_AT SEPTIN11 DAB2 SLC38A4
S100A16 TUBB6 GMFB BC038790 RPS16 AP1M1 PRKDC GTPBP8 JMJD8 CD164 DDX39A BLMH KIF18A NASP AA046941 LSM4 FHOD3 CISD2 PSMB7 LSM3 PCM1 FKBP3 RFC1 RDH10 KIF22
CYBA RAB23 ANXA2P1 EIF2B3 CTNNAL1 ANAPC7 NOL8 UAP1 CDKN2C 242763_AT UQCRC1 RASSF1 PRPF19 RPS3A PDS5B COX5A GANC PHPT1 DHFR TAF10 RALA CHMP2B GSTA4 NAAA C11ORF48
ADAMTS6 PARP4 POLR3GL COL6A3 SLC9A6 TNS3 PXDC1 PPP5C METTL17 DDX39B ADAM33 SNRNP200 ANKRD10 TIRAP LOC728026 TMEM126B NDUFAF6 IDH3G ZNF207 ARPC5L MCM8 DPM2 MCMBP FASTKD1 KDELR2
DEPDC7 MFHAS1 AI138766 ZDHHC9 RETSAT MRPL42 AFF3 CFL2 NFKBIZ HMOX2 COX7B AK1 CXXC1 YAE1 TST SMIM19 RPL22L1 ARF1 FBXL5 SH3KBP1 SMPD1 PSMA2 FMC1 DAAM2 POLDIP2
TENT4A OIP5 MBP SLC1A4 H2AZ1 NDUFA2 NELFE IQGAP3 C6orf120 GNPDA1 SPIN2B LARP1 SPDL1 DCK BTN3A2 RAN YPEL2 GLRX2 PRXL2C CCNB2 SRSF6 WDR19 ETS1 SCRN1 DIO2
TXNDC5 NAGA LOC100506621 BC040700 BBS4 DKC1 EPHB3 PTEN TSLIG3A LOC541471 LOC100131262 FANCD2 SKIC3 TNRC18 TIPIN SUB1 GTF3C1 GMPPB RPF1 ACO2 HGSNAT ABHD14A KLF2 PSMB5 RTL8C
SF3B3 ATP5PB VPS52 PLGRKT ADGRE5 RIPK2 PSMD1 DOK5 GET3 NMI SETMAR NT5E PAK1IP1 MRPL15 CBX1 TMX1 SERF2 T99553 VPS35L SNX2 CBL MBD4 AP5M1 RAD23A SAMHD1
SSBP1 MARCKS TP53I3 PPP2R3C ATP6V1D RAB11A ANAPC5 LOC100507625 ALKBH3 TRNT1 TBC1D15 SLC7A5 HOXB6 NCAPH STAT2 PNMA1 UBXN8 MCM6 FMOD DHRS1 BEX3 ISCU EML4 CNKSR3 MRPL14
MTFR2 NDUFA9 PODN GXYLT2 SARNP FIGNL1 RARA ANAPC4 VBP1 SUN2 IFFO1 TRIM14 SERBP1 TMTC2 TTLL5 MCL1 WDR36 KREMEN1 RAMP3 UFD1 HDGF TM9SF1 NSMCE4A CDK6 CTSO
SMCO4 HAPSTR1 PARPBP RHNO1 COPS6 CSGALNACT1 PFAS SNHG15 SPATA20 ATL3 MRPL3 MICA RUFY3 RNASEH2B TGFBR3 BRAT1 RBBP8 S100A10 CDC20 CRYZ GTF2H5 PRELID1 APMAP DPYD SQLE
BLOC1S1 RCAN3 TMEM204 TSFM IRF2BP2 CDC16 PSMA1 SH3BP5 229011_AT KXD1 GLRB PEBP1 ZNG1F ITGB5 STIL MED28 NOP16 BNIP1 ATG5 UBE2S TMEM237 PSMB3 HNRNPH3 IRF7 OLFML3
MRPL13 ACER3 TSPAN5 RANGRF MRPL11 ADGRA2 SERTAD4 PWWP2A AW972765 DUSP14 LAMP2 MED16 TPCN1 EID1 NCAPD3 MSN GPX1 HSPB2 VEZF1 PBDC1 CAP2 MAD2L2 TFB1M FST NANS
GAL3ST4 IDI1 AK5 WBP4 KIAA1217 NDUFA12 CASK NPIPA1 NIFK BLZF1 NHLRC3 SEC22C GRPEL2 CWC15 SSH2 DMD KLC1 PCED1A FKBP15 VARS1 PLTP AI250910 CENPN PRIM1 ZC3H4
RPL27A CNDP2 SLC22A8 WFDC1 KGD4 TEAD1 ASB3 METTL4 TMEM98 TRIP10 SFPQ TARS1 LMNB1 TMEM167A STARD3NL PRC1 CBX3 RBX1 EFHD2 TMEM128 PEX2 NDUFS1 CEMIP RASSF8 IFITM1
POLR2I AIFM1 SPARC NDUFB4 SRSF7 POLR2D DHCR7 TNPO3 TGIF1 SNRPB2 TEFM AFF1 LEPROT SYNE2 MSMO1 SLC25A16 LAMTOR2 STMP1 FAR1 JUND MTMR14 GFUS MCM4 SDHB APOL6
EOLA2 MTHFD2 CHAC1 KHDRBS3 HSPA13 ORC3 TUFM PSMG4 EED MED14 RPL41 G2E3 STT3B FTSJ1 DERA KCNJ2 PDGFRB HAUS4 LOC100506748 GLMP COA7 LYSMD2 QPCT TGFB1I1 ST7
RPIA FSAF1 BF691045 CLTA PDHA1 SCCPDH SLC35D1 MRPL33 HSP90AA1 HAT1 ATP8B2 TMA16 DCPH1 BF970431 SRP9 BLTP2 IMMP1L FGF5 NDFIP1 NARS1 LOXL1 FNTB MVK OGFOD3 CDC123
YWHAQ CDC7 JADE2 TXNDC12 NDFIP2 SHCBP1 MIPEP CDC42EP4 PET100 RP2 SUPT16H SELENOH ITGB1 OXCT1 SDCBP JAZF1 VOPP1 MCCC1 ACAT2 ZNG1A VSTM4 PICALM ATP2B1 PRDX4 CNPY4
HADH H2AZ2 SNX5 AARS1 SCRIB EAPP AI810826 TRIM37 GTPBP4 SF3B5 USP32 SAR1B SLC39A1 ELAC2 PPA2 SELENOT GRAMD2B PRAF2 SMYD3 CDC45 CDKN2B NSMAF SNX24 SMIM29 BMP2K
COMMD10 COMMD2 NUDT4B ASAP1 DECR2 DEPDC1 GNS HMGN4 SERPINF1 PAQR3 PTGR1 HMGB3 PCID2 LRRC32 TSR3 WDR41 EMILIN2 MZT1 RICTOR CCNE2 MAD2L1 C1QBP HSD17B10 RUVBL1 BF511594
GOLGA4 ADCY7 PHETA2 HMGN1 AGAP2-AS1 COL14A1 GOLM2 BTD SRPX2 COLEC12 KLHL7 MRPL35 UBQLN1 PCGF1 PRMT2IP CDCA2 ATF1 LIMA1 RAB29 AW292830 PPARD LINC02381 CETN3 YARS2 DTNBP1
TWF2 UQCR10 BICC1 NET1 RPS8 MT-CO2 MYOF DOK1 ERI1 CDCA7L MRPS12 KIAA0930 AI097560 C11orf68 POLA1 SLC35F5 VRK2 ROCK1 DYNLT2B BF724206 FIS1 SCAND1 MYO1D ARHGEF1 AI222435
PPTC7 TWSG1 AQP1 AURKAIP1 ACKR4 INF2 PTP4A2 TRAPPC12 CKLF KCTD7 UBAC2 KHNYN MYL12A DNM2 AIP SLC39A14 EIPR1 MRPS27 PRRX1 RHOA NME7 NAPRT WDR75 GSS NFIB
TK1 MVP AP4B1 AA766897 CHAF1A AKIP1 SNRPD3 GGH MTLN ADI1 GLI3 TINF2 LRRFIP2 GRHPR HNRNPC NDUFA6 AI917494 ACAD11 ALDH6A1 SLC35A4 RANBP1 CHCHD7 CALM3 NDUFAF3 UBE2Q2
DYNC2I2 EIF3K NR2C1 HLA-E C12orf57 GPSM2 SIRAL1 GJB3 HEATR1 CROCCP2 CCM2 P3H1 PSMA7 TBC1D1 ANXA2 PDHB E2F3 CDC25C IFITM2 SRSF8 SEM1 ZNF765 EPM2AIP1 TMCO1 SAV1
S100A4 FAHD2A GTF2H2C_2 NDUFA3 LRR1 SH3GLB2 CCDC50 MPV17 MGST2 PARK7 IFI30 PLPBP RABEPK ATP1A1 NIPA2 SDHAP1 IGFBP7 STRA13 TMEM131L CS COPS8 TMOD3 DAZAP1 ITSN1 SCNM1
MAP2K6 NDUFB3 UTP18 YTHDF2 SRD5A3 TRA2B CENPK POLR2F RGS4 RAB5C APEX1 KLHDC3 CPQ MAIP1 TRMT61B SVEP1 PCF11 MYCBP2 CEP20 PCBP1 ABCE1 TRMT5 PEAR1 SPTY2D1 CASP7
SERPINH1 ERMAP COPZ1 SMPDL3A AGPS SEC13 PSMC2 NUP62 KIF2C SRA1 LOC100506798 SF3B6 R3HDM1 COPB2 TACC3 CLPP LAMTOR1 FSTL1 GLYR1 KNTC1 CTSC RPS13 W85912 NSL1 CHMP3
CD109 TNPO1 BUB1B HNMT NDUFB11 SLC38A7 SGPP1 CLPTM1L 216583_X_AT BMAL1 KCTD20 PES1 TEX30 FAM156B DBI ARMCX6 ILK ECE2 CCZ1B ADAMTS12 ATP5F1B MCRS1 PKIG DIAPH2 RAD51AP1
CCT8 RPP30 VASN ATPSCKMT ELOVL5 EI24 TMIE MT1E ATP10A DMAC2L CREB3L1 PPP4R1 SRSF2 ESPL1 NOC3L MIR21 SURF4 TSPO DNAJC9 ZWINT EBAG9 CAND1 INPP1 TTYH3 KIF20A
UGP2 GLMN GPAT4 SFXN3 NDUFA1 ALG13 CARM1 222288_AT TYW3 IL4R KIFC1 MKKS H3P6 SYNE3 TBC1D10A RNASEH2C LOC728825 CH25H GUSBP11 ZNF443 ECT2 OXSM CSRP2 MMUT VPS25
LY6E PPFIBP2 DNAJC15 BAG1 CCNF RPS17 UBAP2 OXA1L NIP7 MTMR2 SIAE SMAGP APH1B STEEP1 CSTPP1 ZFP36 CCBE1 SUCLG2 S100A6 NCAPH2 GPAA1 EMC8 ZC3HC1 DEK BG401950
ARF4 ARL1 NIF3L1 FXN HADHA YBX3 RHBDD1 STOML2 MRPL20 GPS2 SEC16A EIF4A1 TUBB SEC23A TNFRSF1A PLAC9 GLT8D2 NME1-NME2 ZNF830 CAAP1 LSM6 MTHFS TMED9 FARSB MIS12
HSP90B1 RPN2 PCMT1 COA3 CMSS1 HSPA4 LAP3 HYCC1 ATP5PO ALG14 MMP19 STMN2 SNF8 SELENBP1 SSPN UBQLN2 F3 GBP2 PIGK 237817_AT ITCH AW973803 SMC2 ARL6IP5 VPS29
ALG5 SREK1 TRIM69 LGALS8 AK023407 TDP1 LMF2 NUDT5 PINLYP 228650_AT MOCS2 UMPS CLIC1 EDEM3 APEH LOC375295 SNED1 MMAB ZNF85 TMEM171 RAB15 ERCC6L MRPL32 TRIB2 VRK1
LANCL2 APBA3 SLC43A1 UBE2L6 EHBP1 COG8 DENND6A SVBP ANPEP RIOX2 NPEPL1 PAK1 PLAAT4 LMNA TCEA3 USPL1 SAPCD2 NMRAL1 UBL5 FAABTP INSIG1 TFB2M TAF12 GPBP1 TMEM208
SLC12A6 JPT1 SNX18 ACAD9 NLGN1 FADS2 TMEM141 PTPMT1 RNASE4 AP1B1 KIF4A IKBKB USP1 EXOSC10 RPUSD4 RPS10 KLHL28 TSLIG1 SLC35F6 OSR2 CBX5 PPP2R5C PEX11B SPIN4 NUDCD2
MAGOH CSTB RHOBTB3 CISH MORC4 BCAS2 TOPBP1 CHEK1 LOX MMP14 NBPF11 RAB9A TIMELESS TTC19 OGG1 INTS9 CUTA SLC26A2 CUEDC2 XRCC1 MRPL43 SUGP2 PIK3R1 AKR7A2 ARL6IP1
TENT5A ULBP2 GPC4 NUDCD1 HENMT1 HPS1 NOL12 LIPA MT-CO3 TRAPPC8 TM2D3 ASF1B RTL8A PSMC5 TNFRSF12A GNB2 TRIM59 NAGLU MOV10 TLCD3A PCSK7 AI807404 UBC TEX9 ABL2
TXNL4A MIS18BP1 ANK2 PSME3 C19orf12 DCN ARF6 BTBD6 SMC1A COX5B EEIG1 PHTF2 CAD CYSTM1 RAP2C ASAP2 GLTP BANF1 ALDH7A1 ETS2 CDC25B COPE NUSAP1 NDUFS2 CD58
FAF1 MCM7 EIF4A3 TSPAN6 PRKD3 NIT1 CYP20A1 REV3L ZMAT5 CNOT9 A2M LIG4 BEX4 SZRD1 IER3 RAB30 SLC35B1 DBF4 CALM2 HNRNPA2B1 ZCCHC17 MRTO4 DHX15 CDON PROCR
SUMO2 PAQR8 AXL COL6A2 VARS2 FGFR1OP2 LTV1 DSEL NUP37 HMBS STARD4 BMP1 MTRR SERPINB7 EXOSC9 PSMD13 AEBP1 EDC4 PSMB1 TBCE COA5 NHP2 TBC1D8B AA528157 DSE
ATP5ME CDV3 KCTD3 UFC1 PARP2 LAMTOR3 TMTC3 ISOC2 SYNCRIP CYTH3 MRPS24 BLTP3A IFIT5 SGMS2 FIBP SSH1 QDPR SMC6 UCK2 MXRA5 VCAM1 GLRX SF3A1 CRYBG1 C17orf58
MDK DBF4B OAT AURKB ISOC1 IL11RA ITGA6 ZNF593 BTF3L4 ARCN1 DUT TMEM97 LZTR1 PSMB9 FAS FAM111A CEP192 EFTUD2 GNG5 WIPI2 RPRD1B AW271106 HMGN2 TGFBR1 SFT2D2
MYD88 SPHK2 TECR AKR1C1 ZFHX4-AS1 ANKRD28 MFAP4 RBMX TARS3 NOP10 FAP SAE1 MYDGF NOP58 CHCHD1 TCF3 CCNL1 PIM1 PLSCR1 RASA1 SNX16 FBXO8 RPA3 PHYH C5orf15
EBP NOL6 METAP2 RPA1 KDELR3 TMEM258 APOL2 FAAP100 TJP1 CDC23 ZNF146 TUBA1B NDUFAB1 TSPYL1 TMEM220 HCCS HACL1 PLRG1 BF246937 UBE2T PPP1R15B MITD1 SHOX2 BDP1 TM7SF3
SLC2A5 TNFAIP8 MED24 ELMOD2 MACROD2 CCDC34 OLFML2A NFIX ARL3 IGF2BP3 AI701591 NARS2 METTL14 CCNDBP1 DTX3 CHCHD2 BTN3A1 STING1 COL11A1 EPG5 VPS50 KLF10 C1QTNF5 SMARCAD1 LPAR6
PSME2 ILF2 ATP6V1A NDUFC2 COPZ2 ST20 P3H3 PRP4K BF112006 SPATA18 MRPL34 SRP14 KMT5C CSGALNACT2 KCTD12 ARHGAP21 CRTAP BOLA3 SCARA3 ZBTB8A CKAP2L SLIRP CPAP NEU1 TIPE1
TMED7 PPP1R18 AI633559 CPNE2 BNC2 MUC1 QTMAN RPS27L SMURF2 TPT1 KLF6 PPIC ZEB1 NUP205 ATR TUBGCP3 NUP107 EIF2AK4 FUNDC1 H2AX PSMD8 DERL2 SACK1D CD47 HNRNPDL
PSMB2 SSR1 DPM3 BTN3A3 NEK3 MRPL46 PLPP5 RPL26 DPM1 RTF2 NCEH1 SNRPF MGME1 PYCR1 UBR1 SPTSSA FBXO34 MED17 NUDT1 ZBTB47 HNRNPA1P10 LINC00674 NUP188 SNX6 NHSL1
PAPOLA ING3 COX6B1 EID3 240397_X_AT CEBPB CDC27 SSB ADPRH RAD21 MRPS28 PIGC BOD1 ERCC1 GNG11 POC1A MRGPRF NDUFAF8 GMPPA LYSET ZNF706 CDCA5 ABCF2 CIP2A VCPKMT
PNKP SLC35B2 TP53I13 JADE1 CLEC2B ACTR1A MCAM APP CFL1 APOO TPX2 TSC22D1 PLK4 TRIM47 WFDC21P DDX3X ELP5 CRLF3 ANXA6 PCCB BC042091 OR7E35P SGPL1 PRCP TMEM87A
RUBCN IRX3 IRF9 C1QTNF6 LAPTM4A GALNT5 ZNF713 ARV1 LOC100293160 AKR1C3 SCML1 KIF23 217347_AT AW293849 TMEM18 GSDMD MIER1 SEPTIN2 DDX46 HIRA CNPPD1 RPS6KA3 PMM2 ENOSF1 EYA3
IFT80 TCP1 P3H4 FLII 217256_X_AT BORCS7 AA526907 AARSD1 DUSP23 LSM2 NM_024735 SNRPD2 ATP5F1E TPP1 GATC RCC2 MAP4K5 COX14 HP1BP3 DPP3 EIF4A2 CD2BP2 RBMS1 SRGAP2 MTO1
HACD4 MIR214 DR1 NCOA3 SARS1 CD276 HSPB3 TAOK3 NUP93 KNSTRN PITPNB PXK ANLN NUP54 FOXM1 EIF5B ARHGDIB TUBE1 LSM1 PABIR2 MRPL52 PCOLCE ADNP CDK11A PRKRIP1
ESD NRP1 ALG8 KIF15 MGST3 MICALL1 UBA5 PRSS23 NDUFB10 GSTT1 FUS TMEM216 FBXO5 MTHFD1 B2M AF130102 YIPF1 MXRA8 TMED7-TICAM2 U2AF1 SC5D YIPF2 ATP5MC3 KPNA2 TUBA1A
DNPH1 SUZ12 CD44 CEP43 GPR180 TM9SF4 CDCA4 COX11 EMP2 RPF2 HNRNPA1 PCNA BMPER IK SP3 PTGS2 PDCD4 ARPC2 REX1BD AA424567 YY1AP1 ACYP1 ATAD2 MRPS23 SNX21
GYG1 BCLAF1 OGFOD1 CSNK1D NOMO3 FAM76B AK025325 TBCB CAV2 STOML1 NPC2 SLC9A9 CSNK1G2 HLTF MIR503HG IDH1 POLE2 CENPS ARNT2 NDUFA11 ANKMY2 AHRR TRIAP1 UTP11 IGSF10
ATP1B3 RBM3 ANXA1 RPA2 N4BP2L2 RGN SPIN1 SLBP ACSL1 PDAP1 EZR COX17 DELE1 DDX20 METTL23 C1orf198 AW954199 PDGFRL MRPL17 BBS9 PRDM1 AI242023 BZW2 ARHGEF10 ASXL2
E2F7 DCXR REEP2 AMMECR1 RPL36A EXOSC8 ZDHHC20 TPRKB CCN2 RFC2 GNA13 STRBP AA243143 BANP CANT1 SSR3 TRMT6 BARD1 HERPUD2 GUCD1 CCDC88A KCNE4 C1orf53 AI040305 FBXO10
TOMM5 SMAD1 TFDP1 DDX60 SH3RF3 SPSB1 PSMA3 TMEM138 CENPL ADSL CEP55 CDKN3 ARHGAP1 TMEM106C SNRNP35 COLGALT1 TPST2 KLF5 CMTM6 DUSP11 FNIP1 GSPT1 SLC35D2 VIPR2 EIF3J
MYO6 PRPF4 ZCCHC9 H4C3 RBM28 CLIC4 SLC36A1 LOC100507165 VPS26A EIF3M SQSTM1 IFT57 PLEKHF1 RGS3 PLEKHA5 PPIB PRPS2 COPS4 HABP4 AP1S2 LRRN4CL FJX1 PGM2L1 LAMTOR5 CTSK
LOC100506834 MBD1 NGLY1 OSBPL3 UBB PDZD11 PRR11 CHN1 PPP1R14B TMEM39A NDST1 SLC25A44 BORA SCPEP1 SSR2 EIF4EBP1 ZCCHC10 BBIP1 CALM1 CTDSP2 GPN1 AXIN2 NONO RUNX2 PEX7
PLEKHG4 BCL2L1 RACGAP1 GART CORO1B DCTN3 MYLIP MND1 KIF2A CSE1L INTS8 PSMG3 IL6ST CASC3 COX8A CELF2 ASF1A INTS11 DOCK11 IFT25 C14orf119 PIMREG VPS54 INO80C NIPSNAP3A
CLTB EXOSC7 KAT5 SLIT2 GLB1 NCAPG TAF9 PIP4P1 TXN TMSB15B MRPL1 ADIPOR2 ORMDL2 ELP4 FIP1L1 SLC3A2 PAPSS1 DHX37 HFE EID2 PGRMC2 HUS1 SMYD2 SPC24 PKMYT1
TXLNGY FITM2 DUSP7 ITGB1BP1 S1PR3 MYCBP SON MGST1 CNP SOD2 PHB1 DEPTOR TMEM69 CDK1 LGALS1 SEMA5A FNIP2 COA4 BSCL2 ACTR3 NDUFAF2 TAF1B RBM12 COL5A2 XYLT1
SMARCA1 SNX9 GTF2E1 CETN2 COMMD1 MCM3 MME PGM2 LYPLA2P1 MED13L CLSPN IFT122 PARP1 NDUFS8 POLR3E EIF1AX FKBP1A RPUSD3 KLHDC8B ECI2 FKBP1B PSMD14 LOC100506130 CENPE TDG
LYPLA1 TBC1D9 PRTFDC1 AI453137 LRFN4 ZBED5 TRAPPC1 MLX PLXNC1 PON2 CDCA3 CD9 SP110 LBR GPR78 TRAPPC2L PRRC1 AMD1 LOC100049716 TMEM64 RARS2

Gene set: vitamin c homo sapiens gpl570 gds3635 chdir
Study: GDS3635
